Organism: Homo sapiens
Source: Enrichr library LINCS L1000 Chem Pert
Set type: genes differentially expressed after treatment with a drug or compound
Resource: https://clue.io/

Up-regulated or higher (187):
AASS, ABCD3, ADH5, AFF1, AKAP8L, AKAP9, AKR1B1, ALDH18A1, ANKRD10, APOE, AQP1, ARHGAP33, ARHGAP35, ARID5B, ARL6IP1, ARRB2, ASB4, ASIC2, ASRGL1, ATG4B, ATG9A, ATP1A1, ATP2B3, ATP5MJ, AURKA,
BAG4, BCKDK, BCL10, BCLAF1, BIN2, BSPRY, C11orf71, C2CD5, C5, CA4, CACNA1I, CACNG4, CACNG5, CALM1, CAPN10, CCDC59, CCHCR1, CCL25, CCND1, CCR9, CD44, CDH15, CDHR1, CEP104, CEP72,
CERS4, CHAF1B, CHD8, CIB2, CLDN7, CNOT8, CNTN1, COL8A2, COPZ2, COQ8A, CREB3L1, CRTC3, CRY2, CTF1, CYLD, CYP2A6, DDX19A, DGCR11, DICER1, DNAAF2, DNAH9, DPYSL3, DSG2, EIF1AX, EML3,
EN1, EPOR, ERC2, ERLIN1, ESR1, EZH1, FAM168B, FBXL12, FMO2, FNBP1, FOXC2, FSCN1, FZD8, GLP2R, GNAL, GRID2, GULP1, H4C4, HADHA, HDAC6, HEG1, HEMK1, HIGD1B, HNF4G, HOMER2,
HSD17B11, HSP90B1, HSPH1, HYMAI, IFI44L, IGFBP1, ITGB5, JPT2, KCNK1, KLHL21, KXD1, LAP3, LOXL3, MAIP1, MELK, MPC2, NABP1, NOTCH1, NPHP4, NPTX1, NQO2, NREP, OPLAH, PHGDH, PLP1,
PLS3, PLSCR2, PLSCR4, PLVAP, PLXDC1, PLXNA1, PLXNB1, PODXL, POLG2, POLR2J, POLR3F, POP5, PRB1, PRCP, PRKAG2, PSMD9, PTK2B, RAB3GAP1, RBM15B, REEP5, REG1CP, RETREG2, REX1BD, RFC2, RFPL2,
RFX1, RIMS2, RITA1, RNASEH2A, RPL18, RPL31, SIKE1, SIRT3, SLC22A1, SLC22A5, SLC27A3, SLC29A1, SLC30A10, SLC38A6, SLC38A7, SLC3A2, SMYD3, SNAPC3, SPN, SPPL2B, SQLE, SRGN, SRPK3, SSTR3, STIMATE,
STX1A, SYK, TKFC, TMEM97, UBE3B, UBQLN2, UTP14A, XBP1, ZC3H7B, ZNF586, ZRSR2, ZZEF1

Down-regulated or lower (31):
- BMP3 (bone morphogenetic protein 3)
- PAPPA2 (pappalysin 2)
- ATP6V1E1 (ATPase H+ transporting V1 subunit E1)
- DSP (desmoplakin)
- CD86 (CD86 molecule)
- GRM8 (glutamate metabotropic receptor 8)
- ITIH4 (inter-alpha-trypsin inhibitor heavy chain 4)
- MLX (MAX dimerization protein MLX)
- RBM23 (RNA binding motif protein 23)
- ASAP2 (ArfGAP with SH3 domain, ankyrin repeat and PH domain 2)
- B4GALT7 (beta-1,4-galactosyltransferase 7)
- ALDOA (aldolase, fructose-bisphosphate A)
- CLEC1B (C-type lectin domain family 1 member B)
- ACTL7A (actin like 7A)
- CDC5L (cell division cycle 5 like)
- ALDH9A1 (aldehyde dehydrogenase 9 family member A1)
- ITCH (itchy E3 ubiquitin protein ligase)
- BHMT2 (betaine--homocysteine S-methyltransferase 2)
- KLHL22 (kelch like family member 22)
- IGHM (immunoglobulin heavy constant mu)
- FZD9 (frizzled class receptor 9)
- CNPPD1 (cyclin Pas1/PHO80 domain containing 1)
- ELK4 (ETS transcription factor ELK4)
- ADD3 (adducin 3)
- CD3E (CD3 epsilon subunit of T-cell receptor complex)
- RPS16 (ribosomal protein S16)
- KLHL23 (kelch like family member 23)
- CEP164 (centrosomal protein 164)
- CLINT1 (clathrin interactor 1)
- CHN2 (chimerin 2)
- HMOX1 (heme oxygenase 1)

Set: CPC020 VCAP 24H-BRD-K77877933-10.0
